Organism: Homo sapiens
Source: Enrichr library LINCS L1000 Chem Pert
Set type: genes differentially expressed after treatment with a drug or compound
Resource: https://clue.io/

Up-regulated or higher (18):
ADGRB1, AKR1C1, ANAPC5, ATP6V0C, ATXN7L1, AZI2, BAHD1, CYP2A7, DNAH3, EVA1B, GATA3, GREM2, GYG2, GYS1, HLA-DOA, HNRNPH2, VIPAS39, ZXDC

Down-regulated or lower (30):
PLP1, PPIA, TM4SF1, CMAS, PLSCR2, PPFIBP2, PAFAH2, REEP4, EDA2R, RREB1, ATP5F1D, CALU, NQO2, PKLR, NOX4, CCNB2, PDE4DIP, NR3C1, SNX7, SLC29A1, NPR2, NPEPL1, NTRK2, GNAT1, CCDC25,
WSB2, WNT7A, GAPDH, RPA1, SLC3A2

Gene set: CPC012 VCAP 24H-BRD-K90072296-10.0
